Organism: Homo sapiens
Source: LncRNA2Target, expression changes after lncRNA knockdown or overexpression (part 1 of 2)

Genes that go up (434):
ABCC10 AC004595.1 AC004980.9 AC005102.1 AC006539.1 AC006547.15 AC007000.10 AC007618.3 AC010150.1 AC016724.6 AC017048.4 AC019171.4 AC022558.1 AC027601.1 AC064852.4 AC090186.1 AC090587.5 AC092933.3 AC097382.5 AC119403.1 AC124944.5 AC140061.12 ACACB ACSS2 AL079342.1
AL590452.1 ALDOC AMACR ANKRD42 AP000281.1 AP000357.4 AP000769.7 AP003068.6 APOLD1 ARHGEF38 ARX ASB12 ASB14 ATP5F1BP1 ATP6V0E1P2 ATP8A2P3 BEST3 BICDL1 BNIP3 BOK-AS1 C1DP1 C1orf74 CALM1 CALM2P1 CCDC160
CCR9 CEP19 CFAP206 CHGB CLMB CLYBL COL2A1 CRACR2B CTA-357J21.1 CTB-187L3.1 CTB-40H15.4 CTC-429P9.4 CTC-453G23.5 CTC-487M23.8 CTC-550B14.6 CTC-661I16.1 CTD-2007L18.5 CTD-2012K14.2 CTD-2044J15.1 CTD-2046J7.1 CTD-2047H16.2 CTD-2062F14.2 CTD-2089O24.1 CTD-2192J16.11 CTD-2339F6.1
CTD-2366F13.2 CTD-2582M21.1 CTD-2583A14.8 CTD-2616J11.4 CTD-2623N2.11 CTD-2651B20.3 CTD-2655K5.1 CTD-2659N19.10 CTD-3020H12.4 CTD-3032J10.3 CTD-3149D2.4 CTD-3193O13.8 CYP26B1 CYS1 DCBLD1 DEFA7P DGKQ DNAI1 DNAJA1P2 DNAJB1P1 DNM1 DPPA4 DPY19L1P1 DPYSL5 DRC1
DYNC2H1 DYNLT4 EEF1A1P19 EEF1A1P21 EEF1A1P31 EEF1DP3 EFCAB14P1 EGFL7 EID3 ELOBP2 ENSG00000180771.10:SRSF8 ENSG00000223187.1:Y_RNA ENSG00000223249.1:Y_RNA ENSG00000252134.1:Y_RNA ENSG00000253047.1:SNORA40 EPHX3 FABP6 FAM149B1 FBXO33 FGFR3 FILIP1L FTH1P8 FTLP5 GAPDHP62 GDF11
GDPD5 GFAP GFOD3P GJB2 GKAP1 GNAS-AS1 GPR146 GPR21 GUSBP1 GYG1P1 H2AC7 HAP1 HAS2 HCG14 HCG4P7 HIGD1AP1 HLA-Z HMGB3P12 HMGB3P8 HMGN2P19 HMGN2P20 HMGN2P3 HTRA4 INPP5J IRF7
KB-1592A4.15 KCNMB4 KLF5 KRT18P55 LACC1 LINC00621 LINC01511 LOC101929732 LOC124900183 LRRC24 LRRC37A5P LRRC9 LYG2 LYN MAMLD1 MAPRE3 MARVELD3 MCRIP1 MEMO1P1 METRNL METTL25 MICOS10P2 MIR1225 MIR1301 MIR210HG
MIR3609 MIR3613 MIR4482 MIR4641 MIR645 MKRN5P MMP19 MRPL9P1 MRPS31P2 MTND6P3 MTRNR2L6 MYBL1 NADK2-AS1 NANOS1 NBPF15 NBPF17P NCOA3 NDUFB1P2 NKD1 NMT2 NOS1AP NPC1 NPIPA3 NPM1P10 NPM1P13
NPM1P2 NRG4 NT5E OAT OCEL1 OGDH PABPN1L PAICSP3 PCYOX1 PEX39 PGAM1P6 PHKA1P1 PIGHP1 PLXNA3 POLD2P1 POLG POU5F1P5 PPIAP25 PPP1R42 PRKAR2A-AS1 PRPF38AP2 PRSS23 PSPHP1 PTPN12 RAB40AL
RAD51-AS1 RAMACL RMRP RN7SKP23 RN7SL288P RNA5SP221 RNA5SP352 RNF182 RNF19B RNU1-89P RNU6-118P RNU6-33P RNU6-384P RNU6-444P RNU6-658P RNU6-891P RNU6-920P RNU7-113P ROGDI RP1-223B1.1 RP1-309F20.3 RP1-64K7.4 RP1-92C8.2 RP1-93H18.7 RP11-100N3.2
RP11-108L7.14 RP11-108M9.6 RP11-110H1.9 RP11-112H10.4 RP11-11M20.2 RP11-122K13.12 RP11-138C9.1 RP11-139K4.4 RP11-142L1.3 RP11-146D12.2 RP11-14I17.3 RP11-151M7.1 RP11-158D1.1 RP11-167N4.4 RP11-16B13.1 RP11-177J6.1 RP11-178L8.7 RP11-180C16.1 RP11-182N22.7 RP11-182N22.8 RP11-188D8.1 RP11-190C22.1 RP11-192H23.7 RP11-195C7.2 RP11-198M15.1
RP11-203B9.4 RP11-204K16.1 RP11-241I20.1 RP11-242J7.1 RP11-24N18.1 RP11-250B16.1 RP11-266E14.1 RP11-271M24.2 RP11-274M4.1 RP11-277B15.2 RP11-278L15.6 RP11-290H9.4 RP11-293G6__B.4 RP11-295M3.2 RP11-296I10.3 RP11-302B13.1 RP11-304F15.3 RP11-306I1.1 RP11-326I11.3 RP11-326I11.4 RP11-330M2.4 RP11-331H13.1 RP11-332L8.1 RP11-333J10.2 RP11-33A14.3
RP11-348M3.2 RP11-350J20.4 RP11-382D12.2 RP11-407N17.6 RP11-418J17.2 RP11-419M24.1 RP11-430B1.1 RP11-432I5.8 RP11-440K22.1 RP11-449G16.1 RP11-45M22.4 RP11-465B22.3 RP11-477E3.2 RP11-490D19.8 RP11-490G8.1 RP11-503N18.3 RP11-50I19.1 RP11-521L9.2 RP11-533E19.3 RP11-534L20.4 RP11-53I6.1 RP11-543C4.1 RP11-546B8.1 RP11-54O7.10 RP11-555H23.1
RP11-567M16.1 RP11-580I16.2 RP11-58E21.4 RP11-613F22.8 RP11-616L12.1 RP11-61A14.4 RP11-646D13.1 RP11-648M2.2 RP11-680F20.11 RP11-701H24.7 RP11-701P16.1 RP11-707G14.1 RP11-746M1.1 RP11-775C24.3 RP11-780K2.1 RP11-792A8.3 RP11-805F19.4 RP11-809C9.2 RP11-81H14.3 RP11-84C10.4 RP11-85F14.5 RP11-956J14.2 RP11-972K6.1 RP11-98L4.1 RP11-9E13.4
RP13-539J13.1 RP3-343K2.4 RP3-402G11.25 RP3-402G11.26 RP3-449M8.9 RP3-510L9.1 RP3-514P16.1 RP3-523E19.2 RP3-525N14.2 RP4-530I15.9 RP4-597J3.1 RP4-605O3.4 RP4-713A8.1 RP4-779E11.3 RP5-1073O3.2 RP5-1115A15.1 RP5-874C20.6 RP5-919F19.5 RPL31P61 RPL35AP35 RPL35P1 RPL36AP13 RPL3P11 RPL3P5 RPL7AP14
RPL7AP8 RPS23P7 RPS3AP52 RPS7P8 RSL24D1P9 RSPH9 SALL4 SCARNA14 SCN5A SEC14L2 SEPTIN7P6 SESN1 SIPA1 SLC26A6 SLC26A8 SLC35G5 SLC44A1 SLC7A11-AS1 SMIM29 SMTN SNORA7B SNORD56 SNORD63 SPATA2L SPSB2
SPTAN1 ST13P15 STC2 TAF9BP1 TANC2 TBL1Y TEX21P TEX56P TGFB1 TGFB2 TIGAR TLCD2 TMSB10P2 TNFRSF1B TNPO1P2 TOB1 TRADD TRIM36-IT1 TRPS1 TTC3-AS1 TUBB4BP2 U91328.22 UBE2V1P5 UQCRHP1 VDAC3P1
WDR91 WEE2 YPEL1 Z83844.1 ZFYVE16 ZNF516 ZNF578 ZNG1C ZSCAN12

Genes that go down (2198):
RP5-1112F19.2, PRDM12, AL512652.1, AC092933.4, PLAAT3, RP11-797H7.5, RP11-58E21.7, RP11-416N2.4, RP11-337C18.7, AF196970.3, FOLR2, OXCT2, CTD-2240E14.4, RP11-463P17.3, CTA-85E5.6, RNU6-705P, HSPBP1, SNORD116-7, AE000661.50, RP11-620J15.1, AKR1C7P, AL049758.2, ASS1P10, RPL36AP39, EIF5AP3,
CNTN1, RP11-75L1.1, PPAN-P2RY11, RP11-197P3.4, AP001024.1, RP13-16H11.5, PRR33, RPS7P2, ADTRP, AC005304.1, RP11-60E8.2, HECW1, HNRNPA1P37, RPL21P110, CD48, RP11-549K20.1, U91328.2, PSMC1P7, STXBP5L, RP11-559N14.5, HMGN1P5, PGLYRP4, RP11-466L17.1, RP11-132N15.1, AC113607.2,
KCNH4, AC074212.3, AC098617.1, HMGB3P32, RP11-860B13.3, RGS3, AC022819.3, CTD-2343P13.1, PERM1, SLC35G6, MIR107, SNRPGP5, RP11-404E12.1, FLYWCH1P1, AC083867.4, RP11-44N12.4, SH3GL1P3, RP4-666F24.3, DNTT, RP11-832A4.5, RP11-666G4.1, CYP19A1, SUB1P2, RPS3AP44, BEAN1,
CCDC70, CATIP, RP11-94D20.1, IFNA5, AC011385.1, HOXA5, AC100830.5, ENSG00000271178.1:IGHV3OR16-13, RAC1P5, RPL30P11, RP11-963H4.2, RP11-247A12.8, C3orf52, MKNK2P1, C3AR1, MGAT3, ATP6V0CP2, EGLN3-AS1, CLCP2, KRT18P15, FCAMR, CTD-2583P5.3, LILRB5, LINC02232, MIR1539,
RP11-697N18.3, SCNN1A, RNU2-58P, MIR4440, CTD-3148I10.15, MIR1280, RP11-84C13.2, RP11-127I20.5, RP11-1070A24.1, MIR148A, MIR4667, AL160275.1, CIDEC, RN7SKP30, RP5-1139B12.3, AL121985.1, BATF2, MIR5696, RP11-93B14.5, AC096574.4, UROC1, TCERG1L, RP3-334F4.1, RP11-127H13.1, RP11-209D14.4,
SHMT1P1, SPMIP7, LUZP2, CST2, APBB1, RP11-48B3.3, SNRPGP9, RP11-550I15.1, RP11-344B5.3, SMTNL1, RPL19P11, RPS27P12, C16orf86, ENSG00000238798.1:snoU13, CTD-3035D6.2, AC079781.8, RP11-39C10.1, GSAP, RP11-54O7.16, LHX3, RCC1L, RP11-473C18.3, CTD-2537I9.5, AF064858.7, PTGIS,
GIMAP1, CTD-2026C7.1, FARSBP1, LINC00114, PTAFR, RP11-353N4.2, BFSP1, TRIM51JP, KM-PA-2, SNORD3D, RCSD1, RP11-51F16.9, DNM3-IT1, RP11-259P6.3, AC134300.1, RP4-680D5.9, TTC9, SLCO1A2, TMPRSS11B, AC105020.1, SRRM1P3, BNC2, ARHGEF6, TSPAN19, MAGED4B,
ZBTB38, ACSM2A, ZNRF3, AC012457.2, RP4-553F4.6, IRAG1, RP11-1024P17.1, DNAH17-AS1, RP5-1051J4.6, RP5-1160K1.8, HAUS6P2, SLC15A1, AC091492.2, AC098831.4, RN7SL243P, AC132807.1, RP11-294L13.1, RNU6-82P, LA16c-306A4.1, CTD-3224K15.2, PACSIN3, RP11-693J15.5, RP1-32B1.4, RP1-99E18.2, TNRC18P1,
CTNND2, HES2, IMMP2L, ZNF502, FAM153CP, TAS1R1, DBX2, ERICH3, PRCD, PHF2P2, CTD-2267D19.4, CTD-2110K23.1, PRDM10, RP4-641G12.3, CTC-518B2.9, TRAPPC3L, RP11-218M22.2, VNN2, GJD4, RN7SL137P, RP11-163G10.4, RP11-515O17.3, IRF6, F11, STEAP4,
AC007842.1, LINC00858, RP11-445O3.3, RP11-158L12.2, RP11-98O2.1, RP11-203M5.6, NOP56P1, RP11-927P21.8, PCDHGA3, CC2D2B, IGHVIII-11-1, ZNF239, IGHV1-46, CRYBA4, AC074008.1, CTD-2026K11.2, CTC-425F1.2, CMP21-97G8.2, GASK1A, CLSTN2-AS1, AC139099.3, DES, AL353763.2, RP4-802A10.1, CTD-2002J20.1,
CXCR1, PEAR1, RP11-640N11.2, RP11-158M2.2, PCDHGB7, ENSG00000264058.1:KRT222, RP11-495P10.7, GS1-531I17.3, RP3-395M20.7, C10orf90, SCN2B, OSTN-AS1, RP11-620J15.2, RP11-70P17.1, AC005253.4, IL2, RP11-61F12.1, RNU6-50P, ANKRD55, TAPBPL, MIR3936, LINC00484, RP1-261D10.2, AF165138.7, LRATD1,
PPARG, SHC3, RP11-262H14.3, RN7SKP106, QRSL1P1, CTC-435M10.10, ADIPOR1P2, SMCO1, RPSAP34, IGHV3-22, NCF1, RNU2-61P, PADI2, RP11-1060G2.2, AC012501.3, RP11-407N8.4, AP001044.2, RP11-855A2.5, SCUBE1, RPL17P11, FUT1, HNRNPDLP2, RP11-15F12.1, PCDHGB2, AC002306.1,
EEF1A1P15, AC025283.2, RPL35P5, RP11-822E23.2, TRDJ4, RP11-852E15.1, RP11-556H2.2, ACKR5, CD38, ZFR2, WNT5B, TNFSF12, CTD-2026G6.3, RP11-192H23.5, SNORA15B-2, FAM86MP, AC016683.5, KLRB1, RP11-171A24.3, PIK3CD-AS1, TAS2R43, SRXN1, RP11-576I22.2, HNRNPA1P46, RP1-8B22.1,
CYP1A1, AC008753.6, GS1-393G12.14, RP11-387D10.3, AC016735.1, TRIDDENT, RP11-30P6.6, CCND1, AC020595.1, RP11-155G14.1, AC009196.1, NIHCOLE, AC008964.1, CFAP47, COL4A5, GJB1, RP11-338H14.1, MIR1273C, RP11-304L19.8, SACK1C, RNU1-100P, AC005077.8, LINC01060, CD24P4, ATP5MGP4,
TMIE, RP11-401N16.1, RP11-495P10.2, RPL21P32, TRAV25, NXT1P1, RP11-546B8.3, AC116035.1, RP1-159M24.1, CTD-2013N24.2, HAUS1P2, GPC4, EEF1A1P33, SPECC1L-ADORA2A, RP11-77G22.2, RP11-430C7.2, AC006372.5, HNRNPA3P9, ADCY4, RP11-73M7.6, RNU6-1056P, RP11-353N4.4, RNU6-883P, AC141930.2, RP11-347I19.8,
RP11-305L7.5, RP11-2C24.5, RP11-63A2.2, ATRNL1, AC026202.1, MIR147A, FERMT3, LINC00473, CTD-2384B11.2, DTHD1, ELL2, MPV17L, CTC-340A15.2, RP4-534N18.2, TMEM100, RP11-62J1.3, RP11-195E2.4, NELFCD, CTD-2134A5.3, RGN, AC005481.5, AC090505.5, THSD7A, RNU6-558P, LCA10,
ECHDC2, ZNF32-AS3, MTND2P8, CTD-2311M21.3, RP11-718B12.1, KLRF2, RP11-841C19.3, RP11-380O24.1, LNCTSI, RP11-159D12.10, RP11-469N6.2, GRM5, TNFRSF8, LINC00494, PROK1, AC007131.2, FOSL1, MGLL, AL031594.1, LOC124900449, RP11-321A17.3, MKRN4P, SLA, CTB-109A12.1, RP11-678G14.4,
RP11-1070N10.3, SUMO1P2, SLC1A1, AC009963.6, CTD-2545M3.2, RP11-309E23.2, GSDMC, LAMA3, GRK7, SNORD116-3, AL353763.1, AC092667.2, ST3GAL6-AS1, RP11-343J3.6, AASS, ITK, RNU7-193P, ERLN, FAM221B, SHISA9, CTD-2353N24.1, LINC01344, SEC13P1, RP11-112J3.15, ATP12A,
RP11-34E5.4, AC002368.4, AC009945.4, PCDHGA12, RP11-395L14.17, DSG1, RP11-45O22.1, RP3-468B3.2, RP11-138I18.2, CRTAC1, RP11-758M4.1, C9orf38, RP11-191A15.2, PFAS, LA16c-60H5.7, RP11-295H24.3, ALG1L3P, RP11-632K21.6, RN7SL575P, KLF14, RP11-798K3.3, RP11-42I10.1, DPP4, DUSP8, CTD-2240J17.1,
KRT8P27, SV2C, PCDHB13, RP11-702B10.2, RP11-50C13.2, RPS26P43, RP11-190P13.1, SHC1P2, RP11-893F2.13, ME3, CELA1, RPS26P6, ALKBH8, LYPLA2P1, AC090505.4, RP1-128O3.6, RP11-705C15.4, RP11-419N10.5, CFHR3, JADE2, AC000111.4, FLYWCH1-AS1, IL10, PRR34, FAT2,
FAT3, RP11-460C6.1, DUX4L8, AC006372.1, AC022182.1, RP11-814H16.2, RPL34P27, MIR4674, IGHVII-26-2, LOC124900313, RP11-382N13.6, NPAS4, AC090954.1, PYY, RP11-505E24.2, SERBP1P6, CCPG1, AC093590.1, RP11-819M15.1, FARP1, RP11-28B23.1, SPINT2, RASGRF1, RP11-713H12.1, RPL7AP69,
RNU6-1136P, RPL29P19, RNU7-93P, CRLF1, SERHL2, RPL38P4, PPIAP14, RP11-404O18.1, AC016999.2, RNY4P11, RP11-453F18__B.1, GRIN2D, LINC01033, SDHCP4, RP13-977J11.8, RN7SL242P, RNA5SP473, LYZ, LINC00963, IGHV1-17, FBXW10, RP11-350E12.5, RP11-153M7.1, MIR765, RP11-460N20.7,
RNA5SP345, BMS1P16, RNU6-1209P, KCNC4-DT, ADH5P2, EPHA1, NRBF2P3, CTD-2213F21.1, TMPOP1, GCNT2, AP000431.1, RP11-685G9.2, MIR941-3, ONECUT1, AC092570.3, AC012360.6, RP11-317P15.5, H2AZP4, ADAMTSL4, CAPN2, CTSH, RPSAP52, NR1H4, IL1R2, GPR151,
AC090957.2, GUSBP5, AC074212.5, COA7, OR2D2, CTD-3096M3.1, MIR3174, AC112715.2, AF230666.2, FCER2, RP11-680F20.5, SLC26A4-AS1, HNRNPA1P19, FBXW10B, CTB-58E17.9, PRDM6, HSP90AB6P, PTPRH, RP11-753A21.1, LINC03041, AC109815.2, SCAT1, AC096559.1, AC008746.10, LONRF2P2,
RSL24D1P11, RP11-441M10.1, PLXNB1, CTD-2526A2.6, RP11-366M4.17, KIFC3, ZNF30, RP11-297C4.1, CTD-2218K11.3, RP11-624L12.1, TRAJ13, AC104389.28, RP11-16C18.3, SLC25A21, RP5-855F14.1, RP11-1220K2.2, AC013264.2, RP11-100L22.1, TRIM72, HDGFL1, RDH8, KBTBD11-OT1, TMEM17, POLR2MP1, RP11-58A18.1,
CXCL17, NLRP3, KRT2, NPM1P14, RP1-170B16.1, RP11-474I16.8, UCP1, RP11-364P2.2, IQGAP2, LIMS2, SLC18A2, RP11-356I2.1, RP11-807H7.1, RP11-305O4.2, RP11-204N11.1, AC010132.11, RN7SL14P, AC112721.1, AF038458.4, RNU6-1079P, RP11-442O18.2, RP11-46C24.5, CTD-2014B16.1, KCNMB3, KCNQ2,
IL12RB1, PCBP2P3, TLR2, RP11-502F1.2, CCR5, RTP3, AF001548.6, RP11-142L4.2, MC3R, FSTL4, DEFA9P, CAMK2B, CSRNP3, RP11-93L9.1, KRT18P1, HNRNPA1P74, RIPOR2, SBNO2, RN7SL378P, AL592164.1, AF127936.3, TREML3P, OOEP, RP11-246A10.1, RP11-490F3.1,
GAPDHS, RP1-288H2.4, CR786580.1, PLAAT2, PRDX2P1, AHCYP1, AC010761.13, TRAV20, CTB-161M19.1, CD1E, DKK4, C10orf53, CTD-2083E4.7, RPL7AP57, SEZ6, CTD-2553L13.4, NCR2, SAMD12, ATP6V1G3, LRFN4, APP, RP11-307A17.2, HERC2P8, RP11-452H21.2, CTD-2530H12.2,
RP11-158D2.2, RP11-413E6.7, UBE2E2-DT, ZNF385D, ICAM3, RP11-379B18.5, PCDHA14, RP11-1036F1.1, TRBV20-1, RP11-12D24.10, RP11-90H3.2, RP11-469N6.3, MIR4748, CTB-57H20.1, TRAV38-2DV8, SSPN, AC008280.1, FAM50B, ASB2, EDNRA, AP000322.54, RP11-120J4.1, INPP5D, RPL30P15, CCR3,
TSKU, RNU6-1266P, RNA5SP260, CTA-126B4.7, GRB7, RESP18, MIR588, DOCK6, TEKT4, RP11-538P18.2, HOXC-AS2, RP1-102G20.2, RP11-493E3.2, OR10H5, MICD, SPTBN2, PTPRN, CCDC9B, SCARNA20, MYBPC2, SATL1, RP1-3J17.3, HMGN2P22, RNA5SP91, MUC16,
SRCIN1, AC024475.1, RP11-328C8.4, ENAM, TRAV13-1, RP11-803D5.4, SP5, AC108218.1, AP000892.8, RP11-294J22.6, TSKS, PCDHGA5, GPNMB, CTD-2182N23.1, AC002398.12, MFNG, ZNF469, SERPINB5, RP11-53M11.2, RGL4, RP11-561O4.1, RP11-867G2.8, STMN4, PCDHB17P, TRIM34,
AL356261.1, SNORA37, TRGV5, IGBP1P3, NALF2, RP11-692M12.5, PLA2G4F, FSD2, MIR1273F, RP1-258N20.3, RP11-440L14.3, PALM2AKAP2, MIR18B, DIPK1C, RPL5P3, RP11-344B5.4, CTAGE10P, RPL23AP64, MRPL3P1, OR7E35P, RP11-61A14.1, RP11-473I1.6, AL161784.1, RNU7-77P, RP11-255E6.5,
SIGLEC8, RTL1, RP11-289K10.1, CCDC144NL, LINC00957, CTD-2547L24.4, AC012671.2, CLEC12B, P2RX1, CRIM1, MIR5195, FOXN1, AC011816.1, ABCA1, RP11-404O13.4, AC016831.6, MT-TL2, ISM1-AS1, ACTL8, TBX4, DPYSL4, SPCS2P1, CTD-2303H24.2, RN7SL123P, AC004160.4,
RP11-436I9.5, SLC52A1, ELFN1, CTD-2054N24.1, RP11-6N17.6, CABCOCO1, CTD-2534I21.8, CTD-3037G24.4, ENSG00000268173.1:PIK3R2, B4GALNT4, C1QBPP1, PAM, CTC-820M8.1, DDX3P1, ST7-AS1, RP11-334L9.1, RP11-829H16.3, RP11-332J15.4, ESRRAP2, HMX3, HNRNPA1P8, PLEK2, RP11-513M16.7, PVT1, SASH3,
SELP, RP11-159H10.1, CTD-2514K5.2, TMEM82, RP11-307C18.1, FAM120A2P, RP5-963E22.4, SH2D7, RP11-532F6.5, TMLHE-AS1, RPL7P56, NPIPB7, FGB, CTB-11I22.2, SLAMF8, RP11-404O13.1, EREG, ZNF423, HCAR1, RP11-159F24.2, RN7SL405P, LINC00515, RP11-503E24.3, RP11-98D18.7, RP11-527F13.1,
RASGRP2, RP11-397E7.4, RP1-136J15.5, EGR3, AC073958.2, PSPC1P1, RP13-225O21.5, UBE2FP2, Z95152.1, RP11-120M18.5, AC007249.3, SPON1, AC008581.1, MIR3908, POTEM, PPP2R2DP1, C16orf89, TYROBP, NLRP7, ERICH6, GAS1RR, EBF2, AJAP1, RP11-964E11.2, RP11-1136G11.8,
PRDM10-DT, RP3-391O22.3, FZD10, USP41P, SCD-DT, NPM1P32, AC073842.19, RP11-834C11.6, RP11-1293J14.1, GALNT14, MAGEB1, FAM30A, RP11-656D10.6, CT45A5, AC093899.3, PRDX3P2, IGHV3-49, RP11-1260E13.4, RN7SL324P, LINC01077, RP11-141C7.3, RNU6-1302P, RAMP2, RP3-395M20.9, GARIN3

Experiment: lnrCXCR4 experiment 190
